Organism: Homo sapiens
Source: Harmonizome dataset LINCS L1000 CMAP Signatures of Differentially Expressed Genes for Small Molecules
Set type: small molecule perturbation
Association: gene-small molecule associations by differential expression of gene following small molecule perturbation
Measurement: gene expression by L1000 assay

Increased expression (25):
- 1060P11.3
- CTSH (cathepsin H)
- PLAC8 (placenta associated 8)
- EIF5A (eukaryotic translation initiation factor 5A)
- TNFRSF10B (TNF receptor superfamily member 10b)
- HNMT (histamine N-methyltransferase)
- CRYAB (crystallin alpha B)
- ENC1 (ectodermal-neural cortex 1)
- CDC42 (cell division cycle 42)
- NEDD9 (neural precursor cell expressed, developmentally down-regulated 9)
- BST2 (bone marrow stromal cell antigen 2)
- ANXA3 (annexin A3)
- OXA1L (OXA1L mitochondrial inner membrane insertase)
- VCAN (versican)
- NFATC3 (nuclear factor of activated T cells 3)
- ID2 (inhibitor of DNA binding 2)
- GUSBP3 (GUSB pseudogene 3)
- VDAC1 (voltage dependent anion channel 1)
- CD24 (CD24 molecule)
- REXO2 (RNA exonuclease 2)
- RPS11 (ribosomal protein S11)
- PIK3R1 (phosphoinositide-3-kinase regulatory subunit 1)
- ZNF652 (zinc finger protein 652)
- SLC6A14 (solute carrier family 6 member 14)
- PCLAF (PCNA clamp associated factor)

Decreased expression (15):
IL13RA1, DLK1, ME2, HHEX, SOCS2, IGFBP5, FST, CITED2, CHN1, IL6ST, CD44, SCD, ACAT2, COL15A1, CAV1

Set: BRD-K07023879_-666_VCAP_24.0_h_10.0_um
